Bleomycin-Sulfate
Homo sapiens, Enrichr library LINCS L1000 Chem Pert Consensus Sigs

Set type: genes differentially expressed after treatment with a drug or compound
Resource: https://maayanlab.cloud/sigcom-lincs/#/Download

Up-regulated or higher (245):
ACAT2, ADGRL2, ADM, AHNAK, AHNAK2, AK4, AKAP12, AKR1C3, AMIGO2, ANKRD10, ANKRD46, ANOS1, ANXA6, AQP3, ARPC5L, ASPN, ATP1A1, AUTS2, AZU1, BLNK, BOP1, BPHL, CADM1, CAMK2N1, CAMP,
CAPN3, CAST, CCNE2, CCT3, CD74, CDC42, CDK14, CDS1, CEACAM6, CFI, CHI3L1, CHIC2, CLEC2B, CLIC3, COL3A1, COL4A3, COLEC12, COMP, CPM, CPVL, CTSV, CXADR, CXCR4, CYBB, CYP1B1,
CYP2J2, DAB2, DDR2, DDX60, DEFA4, DHRS2, DIPK1A, DIXDC1, DPAGT1, DPP4, DPYSL3, DSP, DUSP2, EAPP, EDN1, EEF1D, EFNB2, EFR3A, EGLN3, EI24, ELANE, ELN, ELOVL4, EML1, EPHX1,
EXOSC4, FAM50B, FAT1, FBP1, FCER1A, FEZ1, FEZ2, FKBP14, FMO5, FOLR1, FRY, FSD1, FSTL1, G0S2, GAS6, GATA3, GBP2, GLB1L2, GLIPR1, GPX7, GRB14, GSTA1, HERC6, HEY2, HILPDA,
HK2, HLA-DOB, HLA-DQA1, HLA-DQB2, HOXC10, HOXC4, HOXC6, HSPA2, IFI44L, IFIT1, IFRD2, IGFBP5, IGSF3, IGSF6, IL1A, IL6R, IPO13, JADE2, KCTD12, KDM3A, KDM7A, KLK5, KMO, KRT18, KRT5,
KRT8, KYNU, LAMB3, LAMP5, LBH, LGALS3, LIMA1, LIMCH1, LOXL2, LYZ, MAFB, MAP4K4, MCAM, MCOLN1, MEA1, MFAP2, MGP, MN1, MPZL2, MREG, MS4A3, MSANTD2, MTF2, MYH11, NDRG1,
NELFE, NID1, NOTCH2NLA, NOTCH3, NPC2, NPIPB3, OXR1, PALMD, PDLIM5, PDZD2, PIK3IP1, PIP, PKM, PLA2G7, PLAT, PNMA2, POSTN, PPP1R3C, PPP2R3C, PRG2, PRKD3, PRPF3, PRPF4, PTK7, PTN,
PUF60, PURA, REEP5, REXO2, RIPK4, RNASE1, RNASE3, RNASE6, RNH1, RORA, RPIA, RPL39L, RPS25, SCAMP2, SCD, SCGB2A1, SCYL3, SELENOP, SEMA3C, SERPINB2, SERPINB5, SF3B4, SHC1, SIDT1, SKAP2,
SLC1A1, SLC2A5, SLC35D1, SLC35F2, SLC37A4, SLC39A4, SLC47A1, SOX9, SPARCL1, SPTAN1, SPTSSA, SRP54, ST14, STK17A, STON1, STT3A, SYNM, TAGLN, TBP, TCL1A, TFPI2, THBS1, THY1, TLE4, TM9SF3,
TMC5, TMEM243, TNC, TPBG, TPM2, TRAPPC4, TSPAN8, TUBA1A, TUBB2A, TUBB6, UAP1, UBE2G2, UCP2, USP7, VAMP1, VIM, VTCN1, XAF1, YTHDF1, YWHAB

Down-regulated or lower (244):
ETHE1, PRMT1, PRDX2, SPP1, CNBP, CISH, ALDH1A3, DMAC2L, FTO, HSPB8, ADD3, XPO7, PROS1, RBPMS, NDUFB4, CDK2AP1, LZTFL1, ITGB3, PRSS1, IL1R2, ATF4, RBP1, ATP2A3, FH, GDF15,
FOSB, SMARCA2, TIMP1, PCSK1, ACAA1, NR2F6, SST, OGFRL1, STK10, COASY, MKNK2, PSIP1, CYBA, P4HTM, EGR1, SRSF5, KLK11, TAC1, SASH3, DNMT3B, MMP7, DECR1, XPO1, UGT8, SORD,
FABP4, CLGN, CTSZ, XPNPEP1, MID1IP1, GSTM1, IDE, ELMO1, ENOSF1, S100P, CEP170, ASS1, LTBP1, ARHGAP29, SF3B3, TAGLN3, CEP57, NAA50, UBA7, CALB1, MYB, ESD, CLDND1, TLE5, ARF4,
ITPR1, CXCL5, SARAF, CCNG1, BCLAF1, ETS2, SLC25A14, PLXNB2, UBE2L3, ATP6V1B2, RPP38, TOR1A, NME3, ATP6V0E2, GCH1, SNRPA, GOT2, GSTM2, SERPINA3, TPD52L2, MTCL1, TM4SF1, SMCO4, PTK2B, STAB1,
CD96, LGALS3BP, HMG20B, MFHAS1, GALNT7, CD7, TCIM, TBL1X, KLF4, PROCR, POLR1D, TPD52L1, CXCL13, NAMPT, EIF1, CXCL1, ATP6V1A, CSN3, PDE10A, MSL1, PTP4A2, XBP1, MT1M, SCG2, ARID4B,
SUCLG2, CD320, TLE1, IER2, MARCKS, DCLK1, AKT1, MMD, CALU, CIAO3, ALCAM, TNFRSF10B, PLXNB1, PIP4K2B, RASA1, CELF2, PPARG, DENND1A, SLPI, PLIN2, SHB, OGDHL, PARD3, FAM3C, PPL,
GC, CHGB, C3, MXRA5, SNCA, PTGES, DDX21, IL6ST, OLFM4, ARL8B, CFAP20, SRSF1, IL17RB, ZIC1, NETO2, BEX3, GPRASP1, CXCL14, ME2, UGT2B17, DGKZ, MYD88, MUC4, CFTR, MID1,
ABHD17A, PRKAR1A, POLE2, SRGN, APBB2, SCO2, SNAP25, POLR2I, CDKN1B, GPRC5B, HYAL1, PPM1H, TENT5A, STIMATE, TFPI, FTH1, PLP1, TCIRG1, ENTPD6, SELENOW, SLC30A1, MGMT, DUSP10, LCP1, NLGN4X,
ABHD10, ATP6V0D1, ANKRD11, SLC17A9, DLD, SORBS2, MEOX2, TIAM1, INPP5A, LARS2, TNFAIP2, HHEX, SLC12A8, CDC45, TSPAN4, ITGAM, PHLDA1, RCN1, NBEAL2, SNX11, ATG3, PCGF2, CAPN1, REPIN1, DYNLT3,
TARP, BCL2, LXN, CCL5, MLLT11, DLK1, PRKCH, GSE1, HMGCS1, MINDY1, UBA3, CD200, MAGED1, MOXD1, DPYD, CASK, UBE2E1, RDH11, GNPTAB
